# Verteporfin_NCI-H460

Organism: Homo sapiens
Source: Harmonizome dataset Tahoe Therapeutics Tahoe 100M Perturbation Atlas
Set type: drug perturbation
Association: gene-drug perturbation associations by differential expression of gene following drug perturbation
Measurement: gene expression by RNA-seq

Verteporfin perturbation in NCI-H460 cell line (Tahoe Therapeutics)

Increased expression (100):
CDH11 ASPH PM20D1 NAMPT DST GDA TFPI IGFBP3 P4HB COL8A1 HSP90AB1 COL5A2 ZC3HAV1 HSPD1 DCBLD2 CENPF CRIM1 SERPINB2 SLC39A8 CXCL8 CD55 GRAMD1B SRGAP1 ZEB2 MKI67
EPB41L3 RGS2 PDLIM5 GPRC5A HSPA5 NPM1 NUCKS1 TM4SF1 PDE4D TGFBI CTSC EGR1 PLEKHA5 DYNC1H1 SERPINE2 KYNU BASP1 MDM2 TGFBR1 SLC38A2 RBM39 VCL EIF3A ATAD1 NRCAM
PRRC2C MCL1 TOP2A SAMD4A RPS6 TFPI2 TPM3 TMX4 PTMA HNRNPA1 TNFAIP3 ERRFI1 HSP90B1 SLC7A11 ANTXR1 LIMCH1 MYOF GOLGA4 KTN1 SPTBN1 INHBA RPL23 ANP32E EIF1 KIAA0825
SLC7A2 CLU LUC7L3 NEK7 APLP2 PLCB4 CDK6 RSRC2 EEF1A1 RPL17-C18orf32 PTEN ARHGAP29 SEMA3A CSNK1A1 IFIT3 EZR EPHA4 SLF1 TXNRD1 ESM1 SLC2A13 ANLN TRA2A RPS12 RBM25

Decreased expression (100):
- TPT1 (tumor protein, translationally-controlled 1)
- GAPDH (glyceraldehyde-3-phosphate dehydrogenase)
- AGAP1 (ArfGAP with GTPase domain, ankyrin repeat and PH domain 1)
- NALF1 (NALCN channel auxiliary factor 1)
- FN1 (fibronectin 1)
- CDH13 (cadherin 13)
- CYP1B1 (cytochrome P450 family 1 subfamily B member 1)
- ADAMTS6 (ADAM metallopeptidase with thrombospondin type 1 motif 6)
- AUTS2 (activator of transcription and developmental regulator AUTS2)
- PCBP3 (poly(rC) binding protein 3)
- DPP10 (dipeptidyl peptidase like 10)
- SMYD3 (SET and MYND domain containing 3)
- WSB1 (WD repeat and SOCS box containing 1)
- FMNL2 (formin like 2)
- VIM (vimentin)
- PLCB1 (phospholipase C beta 1)
- MAP7 (microtubule associated protein 7)
- SMAD2 (SMAD family member 2)
- CTBP2 (C-terminal binding protein 2)
- SQSTM1 (sequestosome 1)
- DGKD (diacylglycerol kinase delta)
- DENND1A (DENN domain containing 1A)
- ESYT2 (extended synaptotagmin 2)
- PTPN12 (protein tyrosine phosphatase non-receptor type 12)
- GNGT1 (G protein subunit gamma transducin 1)
- RABGEF1 (RAB guanine nucleotide exchange factor 1)
- RASSF8 (Ras association domain family member 8)
- PTPRM (protein tyrosine phosphatase receptor type M)
- TENM3 (teneurin transmembrane protein 3)
- UBC (ubiquitin C)
- DHRSX (dehydrogenase/reductase X-linked)
- RPS24 (ribosomal protein S24)
- RPL38 (ribosomal protein L38)
- RANBP17 (RAN binding protein 17)
- NCKAP5 (NCK associated protein 5)
- BMERB1 (bMERB domain containing 1)
- FTL (ferritin light chain)
- S100A10 (S100 calcium binding protein A10)
- GFPT1 (glutamine--fructose-6-phosphate transaminase 1)
- BABAM2 (BRISC and BRCA1 A complex member 2)
- AKAP13 (A-kinase anchoring protein 13)
- SSBP2 (single stranded DNA binding protein 2)
- RAD51B (RAD51 paralog B)
- SPAG9 (sperm associated antigen 9)
- TTC28 (tetratricopeptide repeat domain 28)
- TMSB10 (thymosin beta 10)
- FNDC3A (fibronectin type III domain containing 3A)
- CAMTA1 (calmodulin binding transcription activator 1)
- RPL31 (ribosomal protein L31)
- PRKCA (protein kinase C alpha)
- CACNA2D3 (calcium voltage-gated channel auxiliary subunit alpha2delta 3)
- LRRFIP1 (LRR binding FLII interacting protein 1)
- FAM13A (family with sequence similarity 13 member A)
- ENO1 (enolase 1)
- ZFHX3 (zinc finger homeobox 3)
- NPAS2 (neuronal PAS domain protein 2)
- GNAS (GNAS complex locus)
- RPL35A (ribosomal protein L35a)
- NEDD4L (NEDD4 like E3 ubiquitin protein ligase)
- KDM3A (lysine demethylase 3A)
- NFE2L2 (NFE2 like bZIP transcription factor 2)
- PDE10A (phosphodiesterase 10A)
- ADGRB3 (adhesion G protein-coupled receptor B3)
- ZNF638 (zinc finger protein 638)
- GRB10 (growth factor receptor bound protein 10)
- RPS29 (ribosomal protein S29)
- CNOT2 (CCR4-NOT transcription complex subunit 2)
- CTSL (cathepsin L)
- SLK (STE20 like kinase)
- SOD2 (superoxide dismutase 2)
- NPEPPS (aminopeptidase puromycin sensitive)
- HDAC4 (histone deacetylase 4)
- FLNB (filamin B)
- RAB31 (RAB31, member RAS oncogene family)
- MPZL1 (myelin protein zero like 1)
- KDM4C (lysine demethylase 4C)
- TMTC2 (transmembrane O-mannosyltransferase targeting cadherins 2)
- MTHFD1L (methylenetetrahydrofolate dehydrogenase (NADP+ dependent) 1 like)
- IARS1 (isoleucyl-tRNA synthetase 1)
- ACVR1 (activin A receptor type 1)
- FTH1 (ferritin heavy chain 1)
- RBPJ (recombination signal binding protein for immunoglobulin kappa J region)
- PITPNC1 (phosphatidylinositol transfer protein cytoplasmic 1)
- RPLP0 (ribosomal protein lateral stalk subunit P0)
- TENT5A (terminal nucleotidyltransferase 5A)
- TNFAIP8 (TNF alpha induced protein 8)
- PRG2 (proteoglycan 2, pro eosinophil major basic protein)
- FNIP1 (folliculin interacting protein 1)
- NBEAL1 (neurobeachin like 1)
- USP3 (ubiquitin specific peptidase 3)
- MAP4K4 (mitogen-activated protein kinase kinase kinase kinase 4)
- ZFAND3 (zinc finger AN1-type containing 3)
- AGFG1 (ArfGAP with FG repeats 1)
- CLMP (CXADR like cell adhesion molecule)
- PDPK1 (3-phosphoinositide dependent protein kinase 1)
- ADARB2 (adenosine deaminase RNA specific B2 (inactive))
- UBE2H (ubiquitin conjugating enzyme E2 H)
- THSD4 (thrombospondin type 1 domain containing 4)
- GNB1 (G protein subunit beta 1)
- AFF4 (ALF transcription elongation factor 4)
